# tridihexethyl-5486

Organism: Homo sapiens
Source: Harmonizome dataset CMAP Signatures of Differentially Expressed Genes for Small Molecules
Set type: small molecule perturbation
Association: gene-small molecule associations by differential expression of gene following small molecule perturbation
Measurement: gene expression by microarray

Increased expression (98):
ACACB, ACOX3, ADARB1, ADGRG1, ALDH7A1, ANKRD2, AP5Z1, ARL4D, ARTN, BTG2, BTN2A3P, CARD8, CD84, CLMN, CLSTN2, COPZ2, CSF1, CTDSPL, CYLD, CYP2C9, DCAF13, DHX35, DICER1, DYNC1LI2, EMC1,
EML2, ENOX2, EVI5, FADS2, FAM120C, FAM184A, FGL2, FKBP10, FKBP1B, FNTB, GAMT, GNG3, GSAP, H4C4, HERC4, HEXIM1, HLA-DMA, HLA-DQB2, HOXB2, ICOSLG, IL5RA, KCNG1, KCNIP2, LMTK1, LOC157562,
MACROH2A1, MAN1A2, MAPK13, MAPK14, MEP1B, MID1, MINK1, MS4A1, MTMR8, NAB2, NCKAP1, NEK1, NME5, NPY2R, PAIP2B, PEX11A, PIK3R3, PLCG1, POFUT1, PRKAR2A, PRLR, PRSS53, QTRT1, RALGPS1, RASGRP2,
RGSL1, RHOT2, RRN3P1, RUNDC3B, SAMD4A, SATB2, SEMA3E, SEMA4G, SIRT3, SLC25A37, SMIM14, STK4, TBXT, TDRD12, TGFB2, TIMP3, TPSG1, TRIM23, TRIM38, UNC119, VHL, ZBTB48, ZNF286A

Decreased expression (98):
TUBA3C, MAGI1, CIRSR, OXTR, MYO1F, HOXC10, ARMC7, MED9, VPS39, GABRB2, CENPO, SLC16A10, SUSD4, ERN2, OR7E156P, SCAP, TPST2, SGK1, PHLPP1, ZNF394, KIFAP3, ABCF3, MYO1D, TDRD7, PPIP5K1,
PRSS22, ITPKB, MBOAT2, CASZ1, CD83, QPCT, NR1H2, AKAP12, CHKB, EGLN2, ZNF862, RNF126P1, ARID3B, SLC29A3, CCDC85C, TCTN1, APBB3, LYRM9, FOXRED2, VCPIP1, UBXN6, THOP1, LCP1, ZNF747, NPY5R,
CCDC9, PLEKHO2, DYRK4, ZC3H3, TTC23, MANBA, COL4A5, ZSCAN31, TM6SF1, KDM5C, ZSCAN16, BAP1, OGFRL1, PKN1, CUEDC1, SNORA21, UBQLN4, DNAH17, MITF, SULT1E1, SPIDR, POPDC3, STAG3, FAM186A, TOLLIP,
RASA2, TAP1, FBXO31, USB1, TIGD6, C5, TAOK1, MRM1, TPRA1, SCML2, PLEKHA6, LHX1, CIDEC, TRAPPC14, ADTRP, SLC68A1, DTX4, WDR91, LOC100286895, C1QTNF3, MLYCD, TUBA3D, CLSPN
